Set: Betamethasone dipropionate_J82
Species: Homo sapiens
Database: Harmonizome dataset Tahoe Therapeutics Tahoe 100M Perturbation Atlas
Description: Betamethasone dipropionate perturbation in J82 cell line (Tahoe Therapeutics)
Set type: drug perturbation
Association: gene-drug perturbation associations by differential expression of gene following drug perturbation
Measurement: gene expression by RNA-seq

Increased expression (100):
AKAP12, PPME1, SLC12A8, SET, SAA2, MYH9, HMGB2, NPM1, CCBE1, ZEB2, MT2A, FTH1, RUNX2, ANP32B, TENM3, POTEF, NCOR2, CEP250, ZMYND8, GMPS, EIF4G1, RBM26, HNRNPA2B1, COL5A1, DNAJC5,
CTIF, IGF2BP2, FN1, PTPRM, MMP12, FLNA, ANKRD36, WWOX, RBMS1, ADAMTS9, ABLIM3, ECPAS, HIPK2, PLPP3, BCL2L1, SFPQ, LUC7L3, TBC1D8, TGFB2, NAP1L1, EGFR, PCLO, RAD51B, RAPH1, OGT,
DSCAM, PHRF1, TPM3, PRRC2A, DST, USP9X, HLA-C, SRRM2, COL27A1, RPL29, HELLS, PRELID2, C2CD3, BRD4, NASP, PABPN1, SAA2-SAA4, VEGFA, SENP2, EFNA5, KRT8, NEBL, PCF11, ANGPTL4, EEFSEC,
RELA, UBR4, CENPF, PNN, CEP192, RABGAP1, RGS7, ASAP1, YEATS2, RBBP6, ICE1, PANX1, WDR75, INVS, ANP32E, PTPN3, ZNF462, UBE3C, PCBP3, SSRP1, TRA2B, PDS5A, NRCAM, TNRC6A, PHC3

Decreased expression (100):
- GAPDH (glyceraldehyde-3-phosphate dehydrogenase)
- FTL (ferritin light chain)
- IGFBP3 (insulin like growth factor binding protein 3)
- HLA-B (major histocompatibility complex, class I, B)
- EXT1 (exostosin glycosyltransferase 1)
- PLOD2 (procollagen-lysine,2-oxoglutarate 5-dioxygenase 2)
- CD44 (CD44 molecule (IN blood group))
- HSPA5 (heat shock protein family A (Hsp70) member 5)
- SERPINE1 (serpin family E member 1)
- ANXA2 (annexin A2)
- NDRG1 (N-myc downstream regulated 1)
- NALF1 (NALCN channel auxiliary factor 1)
- VIM (vimentin)
- ABI3BP (ABI family member 3 binding protein)
- B2M (beta-2-microglobulin)
- SMURF2 (SMAD specific E3 ubiquitin protein ligase 2)
- TPT1 (tumor protein, translationally-controlled 1)
- F3 (coagulation factor III, tissue factor)
- ERBIN (erbb2 interacting protein)
- PDIA3 (protein disulfide isomerase family A member 3)
- HLA-A (major histocompatibility complex, class I, A)
- CANX (calnexin)
- TRIO (trio Rho guanine nucleotide exchange factor)
- TMSB10 (thymosin beta 10)
- PGK1 (phosphoglycerate kinase 1)
- CALR (calreticulin)
- MARCKS (myristoylated alanine rich protein kinase C substrate)
- DLG1 (discs large MAGUK scaffold protein 1)
- RAI14 (retinoic acid induced 14)
- CXCL8 (C-X-C motif chemokine ligand 8)
- ZFP36L1 (ZFP36 like 1 zinc finger CCCH-type)
- UBC (ubiquitin C)
- ENO1 (enolase 1)
- P4HB (prolyl 4-hydroxylase subunit beta)
- PHACTR1 (phosphatase and actin regulator 1)
- YWHAB (tyrosine 3-monooxygenase/tryptophan 5-monooxygenase activation protein beta)
- ADM (adrenomedullin)
- IFI6 (interferon alpha inducible protein 6)
- RBMS3 (RNA binding motif single stranded interacting protein 3)
- RAP1B (RAP1B, member of RAS oncogene family)
- RPL35A (ribosomal protein L35a)
- ACTG1 (actin gamma 1)
- GOLGA4 (golgin A4)
- SOD2 (superoxide dismutase 2)
- HSP90B1 (heat shock protein 90 beta family member 1)
- DCBLD2 (discoidin, CUB and LCCL domain containing 2)
- ARL6IP1 (ARL6 interacting reticulophagy regulator 1)
- IL6ST (interleukin 6 cytokine family signal transducer)
- ERO1A (endoplasmic reticulum oxidoreductase 1 alpha)
- PICALM (phosphatidylinositol binding clathrin assembly protein)
- CAVIN1 (caveolae associated protein 1)
- HLA-E (major histocompatibility complex, class I, E)
- RPS6 (ribosomal protein S6)
- ANXA1 (annexin A1)
- YWHAZ (tyrosine 3-monooxygenase/tryptophan 5-monooxygenase activation protein zeta)
- RND3 (Rho family GTPase 3)
- CCND1 (cyclin D1)
- UBA6 (ubiquitin like modifier activating enzyme 6)
- SPOCK1 (SPARC (osteonectin), cwcv and kazal like domains proteoglycan 1)
- IGFBP5 (insulin like growth factor binding protein 5)
- MAP1B (microtubule associated protein 1B)
- CLIC4 (CLIC family member 4)
- STAU1 (staufen double-stranded RNA binding protein 1)
- PHLDB2 (pleckstrin homology like domain family B member 2)
- GNB1 (G protein subunit beta 1)
- ITGB1 (integrin subunit beta 1)
- S100A6 (S100 calcium binding protein A6)
- RPL12 (ribosomal protein L12)
- GNAS (GNAS complex locus)
- ABL2 (ABL proto-oncogene 2, non-receptor tyrosine kinase)
- TMSB4X (thymosin beta 4 X-linked)
- NOP58 (NOP58 ribonucleoprotein)
- EIF1 (eukaryotic translation initiation factor 1)
- SIPA1L3 (signal induced proliferation associated 1 like 3)
- DEK (DEK proto-oncogene)
- S100A10 (S100 calcium binding protein A10)
- UBE2V1 (ubiquitin conjugating enzyme E2 V1)
- POSTN (periostin)
- JUN (Jun proto-oncogene, AP-1 transcription factor subunit)
- LOX (lysyl oxidase)
- IFITM1 (interferon induced transmembrane protein 1)
- RICTOR (RPTOR independent companion of MTOR complex 2)
- ATP13A3 (ATPase 13A3)
- VDAC1 (voltage dependent anion channel 1)
- ETS1 (ETS proto-oncogene 1, transcription factor)
- PRRC2C (proline rich coiled-coil 2C)
- PABPC1 (poly(A) binding protein cytoplasmic 1)
- PTK2 (protein tyrosine kinase 2)
- BZW1 (basic leucine zipper and W2 domains 1)
- SCD (stearoyl-CoA desaturase)
- ARPC2 (actin related protein 2/3 complex subunit 2)
- RALY (RALY heterogeneous nuclear ribonucleoprotein)
- RPLP2 (ribosomal protein lateral stalk subunit P2)
- TPM4 (tropomyosin 4)
- IQGAP1 (IQ motif containing GTPase activating protein 1)
- UGCG (UDP-glucose ceramide glucosyltransferase)
- STK4 (serine/threonine kinase 4)
- BMPR2 (bone morphogenetic protein receptor type 2)
- ELL2 (elongation factor for RNA polymerase II 2)
- RABGEF1 (RAB guanine nucleotide exchange factor 1)
